Gene set: Doxycycline GSE37945 mcf7:364
Species: Homo sapiens
Database: Enrichr library MCF7 Perturbations from GEO
Study: GSE37945
Set type: genes differentially expressed in MCF7 cells after a perturbation
Resource: http://www.ncbi.nlm.nih.gov/geo/

Up-regulated or higher (289):
AASS, ABCB1, ABCG1, ACADL, ACE, ADAMTS18, ADARB2, ADGRD1, ADH1C, ADRA1A, ADRA1B, AGPAT4, AGPAT4-IT1, AMHR2, ANKRD30B, ANKRD45, ANTXR2, APLP1, APOBEC3C, APOE, ARHGEF26-AS1, ARMC12, ASB12, ASB2, ASGR1,
ATP13A4, ATP6V0E2-AS1, AURKC, AXIN2, AZIN2, BACH2, BARHL2, BEAN1, C11orf96, C17orf67, C1R, C1S, CA11, CACNA1G, CACNA2D3, CACNB4, CALD1, CAND2, CASQ2, CATSPERG, CAVIN1, CBARP, CBLN3, CCDC180, CCDC3,
CCDC80, CCL26, CCND2, CD2, CLC, CLIC5, CLIP3, CLUL1, CNN1, CNTFR-AS1, COL17A1, CP, CPA6, CPS1, CRIPTO, CSF2RA, CT47B1, CTSZ, CXADRP2, CXADRP3, CXCL1, CYP2S1, DACT3, DDIT4L, DLGAP1,
DLX5, DNAI7, DQX1, DSC1, DSC2, DUSP13B, EBF3, EBI3, ECM1, EFHC2, ENTPD3, F2R, FAM162B, FAT4, FBN1, FGF18, FGL1, FHL3, FKBP1B, FLT1, FNDC4, FNDC5, FREM1, FSCB, FTCD,
GABARAPL3, GABRA5, GAL3ST4, GALNT16, GARIN1B, GATA6-AS1, GLI1, GLYATL2, GNG4, GOLGA6L2, GPC2, GPR161, GPX2, GXYLT2, HCG23, HDX, HIC1, HMCN1, HPDL, HSD17B11, HSD17B14, HTR2B, IL33, IL36RN, INHBA,
IQCF5-AS1, ISM2, ITIH2, ITM2A, ITM2C, ITPRIPL2, KCNH3, KCNH6, KCNJ13, KCNJ4, KCNJ8, KHDRBS2, KIAA0485, KIF25, KIF7, KLF17, KLHL10, KLHL40, KLK1, KLK7, KRT24, LAMB1, LARGE2, LIMD2, LINC00473,
LINC00589, LINC01133, LIX1L, LOC100288798, LOC100505592, LOC100506470, LOC100507205, LOC284072, LOC728392, LRP1, LRP12, LRP2, LRP4, LRRC17, LRRC74B, LST1, LY96, MAGEA11, MAGED4B, MAML2, MAP2K6, MAP6, MEF2C, MEX3A, MLLT11,
MMP10, MMP11, MRGPRX3, MYCBPAP, MYH7, MYO7A, NDRG2, NECAB2, NIM1K, NMNAT2, NOSTRIN, OLFML3, OR51D1, OXGR1, P3H2, P3H3, PCAT4, PCDH18, PCDH9, PCED1A, PDZD2, PGBD1, PGM2L1, PHYHIP, PID1,
PLD4, PLEKHG1, PLIN2, PLPPR3, PNLIPRP2, PNMA2, PPFIA2, PPP1R1A, PPY2P, PRICKLE1, PTPRH, PTX3, RAI14, RASL11B, RASSF2, RASSF4, RBP1, RCAN2, RCN3, RERGL, RFTN1, RGCC, RGMB-AS1, RIT2, RNF157-AS1,
RNF182, RNF183, RSPH10B, RSPH4A, RTL9, SALL2, SAMD14, SCGN, SCUBE3, SELENOP, SELENOV, SEMA4G, SEMA5B, SEPTIN6, SERPING1, SFTA2, SH3PXD2A, SLC23A1, SLC26A10P, SLC7A13, SLC7A9, SLC8A2, SLC9A3, SLC9B1, SLCO1B3,
SLCO2A1, SLCO2B1, SLIT2, SMARCA1, SOD3, SPAM1, SPARC, SRGAP3, SRPX, ST6GALNAC1, STEAP1, STEAP2, STRA6, SV2B, SYNGAP1, TAC3, TCEAL9, TCL1B, TENM4, TG, TLE4, TMEM176B, TMEM190, TNN, TPPP3,
TRIM43, TRIM51, TRIM6, TRIM63, TRIML2, TTYH2, UBD, UCA1, UNC5C, WNT6, XAGE-4, XAGE2, ZAN, ZNF608

Down-regulated or lower (311):
ABCA13, ABCC13, ABCC3, ABLIM3, ACOX2, ACTG2, ADAM15, ADAMTS17, ADIPOQ, ADIRF, AGR2, ALDH2, ALDH3B2, ALKAL1, ALOX5, AMIGO2, AQP3, AREG, ARHGAP11A, ARHGAP23, ARHGAP36, ASCL1, ASPN, ASS1, AURKB,
BARX1, BDKRB1, BFSP2, BRINP2, BST2, BTC, C19orf33, C1QTNF6, C6orf132, CA12, CA2, CACNG1, CALCR, CALHM3, CALML5, CAMP, CARD9, CCDC9B, CCN5, CCNA1, CCNA2, CCND1, CCR6, CD109, CD69,
CDC25C, CDH26, CEMIP, CENPA, CENPE, CETP, CISH, CKAP2L, CLEC18A, CLIC3, CLSTN2, CMA1, COL16A1, COL21A1, COL4A4, COL8A2, COXFA4L3, CPM, CRABP2, CRACDL, CXCL17, CYP4F11, CYP4F12, DAPK2, DAPL1,
DAPP1, DHRS2, DLEU7, DOK7, DSCR8, DUX3, E2F7, EDIL3, EDN2, EFHD1, EGR3, EHF, EMP2, ENPEP, ENTPD8, EPS8L1, EVPLL, F7, FAM120A2P, FAM201A, FAM25A, FAS, FMN1, FXYD4, GALNT8,
GARIN5B, GDF15, GLRA2, GPER1, GPR27, GREB1, GRIK3, H1-3, H19, H2AC16, H2AP, HCK, HLA-DRB6, HLF, HMOX1, HOGA1, HTR1E, HTRA1, IFITM10, IFNA5, IGFBP4, IL1B, IL24, IL6R, INHBB,
INHBE, ITPK1, KCNF1, KCNK15, KCNK2, KCNMB2, KCNQ1, KIF2C, KIFC1, KLK11, KLK12, KLK6, KNL1, KRT16, KRT16P2, KRT23, KRT7, KRT80, KRT83, KRT86, LAMA3, LAMB3, LCN2, LEF1-AS1, LETR1,
LINC00308, LINC01016, LINC01082, LINC01101, LINC01102, LMCD1, LOC100129476, LOC100289045, LOC100996385, LOC399815, LOC440416, LOC554174, LPAR5, LRRK1, LY6D, LYPD3, MAB21L4, MARCHF4, MB, MED14OS, MISP, MLPH, MNS1, MPEG1, MPZL2,
MT1B, MT1G, MT1H, MT1L, MT1X, MT2A, MTARC2, MTSS1, MUC20, MYB, MYBL1, MYH1, NCKAP5, NDC80, NEK2, NEURL1B, NLRP2, NUF2, ONECUT1, P2RX6P, P2RY14, PBK, PCDH19, PCK2, PDE6A,
PDZK1, PGBDF, PGLYRP4, PGM5-AS1, PHACTR3, PHLDA2, PKMYT1, PLAAT2, PLAC1, PLAU, PLEKHB1, PLEKHS1, PNLIP, POLR2M, PSAPL1, PSD2, PSORS1C1, PTGES, PTH1R, PTPRD, RAB37, RAPGEFL1, RARG, RASD1, RASSF10,
RBM24, RDH12, RET, RGS3, RGS9, RIMBP3, RIPPLY2, RNASE8, S100A12, S100A14, S100A6, S100A7, S100A8, S100A9, SAA1, SACK1A, SATB2-AS1, SCGB1D1, SCRG1, SEMA3B, SERPINA11, SERPINA3, SERPINA5, SFTPD, SFXN2,
SFXN3, SHC4, SHISA9, SIDT1, SIGLEC9, SKA1, SLC14A2, SLC25A48, SLC3A2, SLC47A1, SLC6A14, SLC7A5, SMIM22, SPATA16, SPATA6L, SPC25, SPDEF, SPINK4, SPMAP2, SPP1, SSH3, STARD13-AS, STMND1, SULT2B1, SUSD5,
SYBU, SYT12, SYT8, SYTL5, TCEAL3, TCEAL5, TCEAL6, TECRL, TEKT5, TENT5C, TERB1, TGM2, TMEM184A, TMEM40, TMPRSS3, TNNI2, TNS4, TRAV12-2, TRPM1, TSPAN1, TTPA, TUBAL3, UGT1A6, UGT2B15, UGT2B17,
VDR, VEPH1, VIL1, XBP1, XG, ZFP57, ZG16B, ZNF185, ZNF667-AS1, ZP4, ZSCAN12P1
